Organism: Homo sapiens
Source: Enrichr library L1000 Kinase and GPCR Perturbations
Set type: genes differentially expressed after knockdown, knockout, mutation or overexpression of the named gene
Resource: https://clue.io/

Up-regulated or higher (300):
DBT, TMEM156, KDM6B, TRMO, MTRF1, PRRG3, GADD45A, LOC729164, STXBP5L, CBLIF, TBX4, PPP1R10, GRB10, H3-4, CNTNAP3B, PITX3, CADM1, ARHGEF38, APIP, SIGLEC8, KCNA1, MRTFA, RBBP9, LPIN1, MINK1,
ZC3H3, DTNA, CLEC1B, FRMD4A, FN3KRP, DLGAP2, SOX4, OPCML, KRT83, SLC25A10, SMC3, GSTCD, DRD2, SLC26A1, MAGEB4, ALX3, RNF121, FAM90A1, SUGP1, ZPR1P1, UGT2B15, CBARP, DGKB, POLR2F, CSF2RA,
USP2, ITFG2, DKK2, OR3A3, ZFAND6, INSL3, WSCD2, LMTK1, EDN1, PDE1B, MYO7A, RPL10L, MED31, SEMA7A, PRMT8, ROCK2, AKAP10, HBBP1, AP3M2, CSNK1D, KRT35, ABCD3, ADAMTS5, SIK2, PYGL,
RIMS2, C22orf46P, TTC23, PSG11, ANXA9, ZNF148, CEP290, BIN3-IT1, ARHGEF2, SYT12, LRTM1, AKAP6, PSCA, CIITA, KCND1, DOP1A, HCN4, KCNK2, ITGB6, LINC02249, FBXL18, VNN1, KCNB2, NGF, MIER2,
NEUROG1, INHA, MIA2, BPHL, MAP3K13, MAML3, CCDC87, FCGR1A, CTSE, SERGEF, RNASEL, GEMIN7, FAM182B, TASP1, OR7E24, CCT8, OTUB1, OLFM1, EFNB1, CLCN4, ASB1, PHEX, H4C2, GGTLC2, ZNF480,
CBY1, DAXX, CSF1R, HTR4, PIN4, MYO7B, FGF20, NDST2, KRTAP1-3, CHRNA4, MARF1, ELSPBP1, ROBO4, LOC100130741, GLRX, ARHGAP26, LCN1, REM1, TRPV5, AIPL1, DRICH1, DAPP1, ZNF701, ECEL1, ELF5,
FSTL4, ERCC5, TBR1, LOC92249, LILRB5, ZMYND8, ASCC1, RAP1GAP, NPHP4, ADAMTSL2, CAMK1G, SSTR2, KLHL24, CRHR1, H2BC13, IER3, SLC13A4, WNT16, RAPGEF3, USP3, RARB, KCNJ5, SRSF11, TBX1, SLC66A3,
ATP2A1, CXXC4, RASL11B, ABCD1, IFNW1, MBL1P, ZNF813, MGAT3, INSIG1, CKLF, TTLL7, SLC30A5, OR3A2, MAK, H2AC4, HHLA1, JRK, SOCS1, MC3R, CYP11A1, FHIP2B, NPFF, DMPK, ARSF, P2RX2,
NIPAL3, ARFGEF1, GPR75, PAM16, CD2BP2, VDR, SAG, UTF1, H2AC8, RBMXL2, KCNV2, ZNF835, CACNA1F, SHBG, CFAP45, CENPB, ZNF696, ARID5B, GBF1, TRPM3, ZNF335, PXDC1, ELAC2, ZBTB48, HTR3A,
ING4, NTRK3, KRT24, IL21, IL23A, RNF208, PLLP, IGFBP2, OPRD1, FER, MYOM2, EPB41L5, BLCAP, DDIT4, CD300A, MATN1, RECQL5, TRAPPC11, SLC67A1-AS, ZNHIT1, IQSEC3, TMSB10, SUSD4, OPRK1, ETV3,
CCKAR, REPS1, APOA2, CELA3B, SOCS7, PNLIPRP2, EPHA5, PDPK1, RPA4, IKZF3, MAMLD1, BCCIP, DLG2, GRIN1, NR5A1, CHRNB4, GYS2, LGI1, RP2, CACNG2, MRPL4, ULK2, ATXN8OS, GFRA2, CEP152,
SNORA21, KLHL1, ZNF528, PDE6H, RNF40, AFAP1, LARP7, MMP27, NGB, RPL7, TTLL5, CHRNG, DTNB, AVPR1A, HAAO, STK25, GARNL3, TACR1, TOP3B, MYH1, MAP2K7, GPC1, STOML1, CACNG5, DMAC2

Down-regulated or lower (300):
ACHE, ACOXL, ACSBG2, ACTL7A, ACTN2, ADAM5, ADGRF1, AIFM1, AK1, ALDOA, ALG8, AMELX, ANAPC1, ANGEL1, ANP32E, APOBEC3B, APTX, ARF1, ARHGAP10, ARHGAP11A, ARMC9, ASNSD1, ATP13A2, ATP1B4, ATP5PD,
ATP6V0C, BARX2, BCAP31, BIRC5, BMP8B, BMPR1B, BPNT2, BUB1, CABIN1, CARTPT, CASP5, CCDC33, CCDC86, CCDC9, CCNA2, CCNB1, CD302, CDC25C, CDK2, CDK4, CDY1, CEACAM4, CENPI, CEP162, CEP72,
CEP83, CFAP43, CFAP70, CHM, CIC, CLCC1, CLDN9, CLDND1, CNBP, COG5, COLEC10, COMMD4, COPB2, CSE1L, CSK, CTDNEP1, CTDSPL, CTLA4, CTNNA1, CYB561D2, DAZL, DBN1, DCAKD, DCUN1D4, DDX17,
DGCR11, DGKE, DHRS7, DLD, DNAI7, DNAJC11, DOP1B, DPF2, DUS2, ELAC1, ELP5, ELP6, ENOPH1, ENTPD7, EPM2A, ERCC8, ERI3, ETAA1, FABP5, FASTKD2, FBP2, FGF23, FIRRM, FIS1, FKRP,
FRS3, G3BP2, GART, GLRA2, GNGT1, GRN, GSTM2, GTF3C1, GYPA, GYPE, H3-3B, HACL2, HCRTR1, HEATR1, HJURP, HNRNPA0, HNRNPA3P1, IFNA21, IGHG1, IL36G, IP6K1, IPO4, IRS4, ISCA1, KDSR,
KIAA0509, KIF2C, KIF4A, KRT37, KRT38, KRT84, LATS1, LGMN, LMF2, LOC100127972, LOC100294145, LOC100506571, LORICRIN, LRFN4, LYN, MATN4, MBTPS2, MCM9, MFSD1, MILR1, MLANA, MLEC, MOCS3, MORC1, MRC2,
MROH9, MRPS18C, MRPS7, MST1L, MYEF2, MYL3, NAT10, NCAPG2, NCLN, NDUFA2, NEK2, NEMP1, NFYA, NIN, NIPSNAP1, NKX2-5, NOC2L, NOS3, NPEPL1, NPY2R, NSD2, NTRK1, NUP160, NUP85, NXT1,
ODF1, OR2B2, OR2F1, OXA1L, P4HB, PAFAH1B3, PAIP1, PARP1, PARP2, PAX5, PAX7, PBOV1, PDCD10, PDCD2, PDLIM2, PHF7, PHTF2, PI15, PIWIL1, PLK4, PMEL, PNMA8A, PPA2, PPIA, PPIL2,
PPP1R3A, PPP2R5A, PRDM9, PRKACG, PSEN2, PSMB1, PSTPIP1, PUS7, RAB2A, RAB3GAP2, RAP2B, RBM4, RHOT1, RIPK1, RNH1, RNLS, RPL21, RPL30, RPL3L, RPL9, RPLP0, RPS19, RPS27A, RPS29, RPS3,
RPS4X, RPS4Y1, RPS6, RRP1B, RS1, RUVBL2, RWDD2A, SAA3P, SEMA3G, SERF2, SERPINA4, SKIC3, SLC13A3, SLC35H1, SLC45A2, SLC6A11, SLC6A13, SMAD4, SMC4, SMYD5, SNTB2, SNX24, SP2, SPATS2, SREK1,
SRM, SSBP2, STRADA, SULT4A1, SUPT5H, TACO1, TBX10, TCAF1, TESMIN, TIGAR, TIGD6, TIMELESS, TIMM44, TMCO1, TMX2, TNFSF4, TNK2, TNNC1, TOMM40, TPT1, TRBV10-2, TRIP13, TROAP, TSBP1, TSSK1B,
TTK, TUBA8, TWF1, UBC, UCP3, UQCRC1, USP32, USP49, VRK2, VSIG10, WDR4, WWP2, XPO1, ZNF174, ZNF197, ZNF207, ZNF385D, ZNF426, ZNF443, ZNF451, ZNF484, ZSCAN32, ZSCAN5A, ZSWIM1, ZW10

Gene list: CDK2 knockdown 96h PC3
